Silenced gene: C1GALT1
Species: Homo sapiens
Database: CM4AI KOLF21J CRISPRi Gene Perturbation Atlas, Harmonizome

Up-regulated genes (197):
ABCC12, ABCC9, ACTL6A, AKR1B15, AMER3, ANKRD30A, ATP6V1G3, BLVRA, BMP3, BTNL9, C11orf91, CASP4, CATSPER3, CATSPERZ, CCDC185, CCDC27, CD33, CD69, CERKL, CFAP206, CFAP276, CFAP47, CFAP65, CHI3L1, CHRFAM7A,
CIMIP3, CLDN10, CLEC10A, CLEC18C, CLIP4, CNTN6, COX8C, CRYGA, CRYGN, CSF3R, CTAGE4, CTSW, CX3CR1, CXADR, CYP4A22, CYTH3, DBX2, DDC, DDO, DEFB131B, DSG3, DSPP, DSTYK, DUS4L, EBLN1,
EBP, EDAR, EDN2, EDN3, EIF3M, EIF4E3, ERMN, ERVV-1, FAM9A, FBXW12, FGF8, FMN2, FURIN, GDF7, GJA3, GJD2, GOLGA6D, GSTM5, HEATR9, HIGD2B, HLF, HNF1A, HOATZ, HTR6, HYAL4,
IL13RA2, IL17REL, IL18R1, IL1A, IL1RN, IL22RA1, INSRR, IQCF1, ISLR, ITGB7, ITK, KLRF2, KRT23, KRT27, LAT2, LCN9, LCP1, LEPROTL1, LHX2, LMOD2, LRCOL1, LRRC24, MAGEA10, MAGEB3, MARCOL,
MBD3L3, MCHR1, MEOX1, MEPE, METTL21C, MFAP5, MRPL12, MYL2, MYMK, NAA11, NAE1, NCCRP1, NFKBIL1, NFU1, NOX1, NWD2, OC90, OCM2, OPN5, OPTN, OR2B6, OR3A1, OR52E8, OR5V1, OR9H1,
OSBPL2, PADI1, PARP15, PDYN, PEAR1, PHKA1, PI16, PKN2, PLIN3, PODXL2, POLR2M, POTEE, PRDM4, PRG2, PRKRIP1, PRRX1, PRSS54, RAD51D, RBBP7, RGCC, RGS21, RHCG, RNASE13, RORC, SARAF,
SCNN1D, SFTA2, SH3GLB1, SIX6, SLC22A24, SLC23A3, SLC25A37, SLC26A9, SLC6A17, SMLR1, SNX4, SPAM1, SPATA31H1, SPATA46, SPINK4, SPINT1, SPMIP3, SQOR, STAT1, STMND1, STPG1, SUMO4, TAF7L, TBC1D28, TEX13B,
TEX9, THSD1, TKTL1, TLL2, TMEM191B, TMEM204, TMEM225, TMEM235, TRARG1, TREM2, TRIM74, TRMT2B, TSPAN8, TTC9B, UBE2N, VWA3B, WDR87, WFDC11, YKT6, ZC3H11B, ZC3H11D, ZSCAN5B
